# GSE168797 2 V 3 CANNABIDIOL HUMAN

Organism: Homo sapiens
Source: Enrichr library RummaGEO DrugPerturbations 2025
Set type: genes differentially expressed after treatment with a drug or compound
Resource: https://rummageo.com/

Up-regulated or higher (668):
ARAF TMEM126B CENPA RPS25 CREG1 SLC7A5 DOK7 NDUFA9 ARPC3 SCD PIR PRXL2A PDHA1 GPKOW ALDH1A3 ADRM1 GLYAT NFS1 UQCRQ KCNAB2 RAMAC VEGFB ATP13A1 CLMN ATP5MK
NFU1 RPS21 TIMM8B ACADSB NUBP2 TMEM37 ATP6V0A2 MARCKS PEF1 MDH1 GPRC5C SERPINH1 C1orf56 GLP2R FASN MVP SELENOW TMEM98 ABHD4 ENY2 DMAC1 SNRPN FGFBP1 DYNLRB1 PTGR1
EXOSC1 GGCX MOSPD1 ROMO1 FBLIM1 CKS2 KIFBP TUBB2A M6PR PIGB TPMT SLC2A1 ACOT13 GRN SIAE CTNNA1 OS9 NR0B1 GSR CD276 SLC35A1 COX6C COX4I1 ACSF2 COPS9
GAA NUDT5 GALNT12 CTSS MYO1B LAMTOR4 CASP8 LHPP KIAA0930 WBP2 LGMN ITGAE RPL26L1 PSME2 RTL8C B2M LRRC41 DENND10 NDUFA12 TXNRD1 BBS9 SWI5 TNNI3 IFT25 VIPR1
ACACA MIPEP RAB29 ACO2 EEF1A1 AMBP CXXC5 ALDH1A1 EMC4 SLCO3A1 SERINC2 STK32B NIPAL3 IDH1 CD63 PPA2 SNRPE APOL2 NDUFA1 ATP1B1 RBPMS SRI SOAT1 SERF2 GSTM4
UBE2A ULK1 ARRB2 UBB HSPA1A NDUFS2 PIK3C2B ARF4 RBM8A SNRPD2 CYB5A MRPL53 ADORA2B HMOX1 NDUFB5 TEAD3 COX14 FKBP3 UQCRH DAZAP2 EPHX1 BCAS2 DNASE2 COX16 ATG4C
HMGN2 ETFA ATP5ME SND1 CIAO2A RNASEK PITRM1 PHGDH NDUFV1 MGST1 GNS UQCRC1 BLVRB NDUFB3 MAN2B1 TCEAL8 MKNK2 NDUFS3 TEKTIP1 LPIN1 DGUOK PLIN2 STAT1 STEEP1 HEXA
RANGRF GABARAP LGALS3 GPNMB MRPL58 SDCBP SH3BP2 UBE2L6 OPN3 SPNS1 NQO1 PDCD4 RRAGD RHOF ZMAT2 CSTB UPK1B BTN3A3 UBL4A MYZAP GNG10 SPAG5 SFTPA2 GCLC HIBCH
DRAM2 AS3MT APBB1 NDUFC2 HSPA1B HS1BP3 MAGOHB COPS5 MCU ATP6V0E1 CDC16 MRPS14 NRBP1 UMAD1 TMEM156 PHYH RPS27L SCPEP1 RPL41 AGA AMDHD2 RNF40 GLOD4 RPL22L1 DHCR7
RAP1GAP RAB7A ASAH1 CAMK1 COPRS LITAF PSMB10 ABHD3 STBD1 FDFT1 TRMT1L LMBR1 MUSK CD70 APBB1IP ABRACL LDLR CA12 AKR1C2 PAIP2 VDAC2 NT5M GHITM HYPK DCTN3
MRPL20 HSPE1 HR NDUFA6 NPC2 CNFN HMGN3 TMEM144 CCNB2 SH3D19 DCTN2 ATP5MJ TSPAN15 MYRF ATP5PB NAA38 SNN NDUFB6 PSMD10 GALT CXXC1 MGAT4B MRPL47 RAB11A ALG13
ENSA GCNT3 NAGLU ARAP3 SLC66A1 COMMD6 MSRB2 MORF4L2 CORO1B EWSR1 SLC6A6 GSDMD COX6A1 PFDN2 ITM2C FECH PSMB1 TXN2 AKR1A1 IDH3G HNRNPH2 COMMD4 ABCG2 PABPN1 CRISPLD2
TMEM135 HKDC1 EMP3 LAMTOR2 PUF60 RPN2 PNMA6A SRC AOPEP ACADS OCEL1 PCDHA4 NDUFB8 CXCL16 OSGIN1 SLC2A8 MICOS10 SLC3A2 DNAJC22 C20orf96 ERP44 ATP6AP1 CRYZL1 SUN2 PSENEN
SPOCD1 DOCK11 OST4 SSR4 SPG21 UROD PCK2 ZER1 ACBD5 BLOC1S1 CAPN5 TMEM9 EIF1 EPS8 NDRG1 SLC16A5 UBL5 AKR1B10 CNDP2 CCN3 MTMR2 HNRNPH1 KCNS3 COXFA4 ECH1
REEP6 GGTLC1 ATRAID HECTD3 EIF5 ATP5MF ANAPC15 SRPX EGFL7 PRDX5 NDUFC1 LAMTOR5 NCOA4 SHTN1 C14orf39 VPS29 HSDL1 DECR2 C19orf53 COA3 FBXO32 COX7B MMP7 NOP10 SREBF2
ADI1 GLS2 ATP6V1B2 FCGRT NACA BAIAP2 CHKA ASNS FADS2 GCLM BIN1 CMC4 AARS1 SDHD COMMD7 NANS DHRS7 DERL2 PCSK9 BPHL ATP9B ABCG1 TPI1 SNX1 ATP5MG
FAM234A ACAA2 ETFB AKR1C3 DEF8 RPS4X ATP5PO LAPTM4A DDR1 NQO2 VPS18 EEF1A2 ANXA1 CHMP4B DBI UCHL1 ATP5MC1 PDLIM1 APIP EEIG2 AIFM1 SAYSD1 C12orf57 FN3K COMMD9
NDUFAF1 CTSA CTNS ARL6IP5 SF3B5 RDH11 WIPI1 EXT1 ABCC2 PRMT2 SREBF1 DYNLT1 STAT6 FTL MGST3 DGAT1 HLA-E LPCAT3 ERVK3-1 BCAS1 DPM3 YIF1B SRSF2 DNAJC8 RPL36AL
INSIG1 CSTPP1 AP1M2 SLIRP PSMB3 UST DCAF11 ADGRF4 ELOVL6 PSMA3 OSTC CYCS CYSTM1 NUPR1 MYL12B PRDX1 MGST2 ACSL3 ACBD7 PRMT1 LSM3 HSBP1 NEDD8 KIF16B PLCG2
PCYT2 EPB41L1 ATP6V1D MYO15B LRPAP1 TMEM185A GALM TSKU PCDHB16 QPCT CCN5 ORMDL2 NPAS1 CCNG1 POMP MPDU1 P2RX4 PRDX3 NOTCH3 SNRPF IL1R1 PJA1 NELFCD AKR1C1 CETN2
MRPS18A HMG20B ALDH3A1 MYH14 MORF4L1 REXO2 ACD HAVCR1 TRAFD1 SLC38A6 CHCHD10 NAT8 HADHB IFI35 SUPT4H1 RPA3 ACO1 PSEN2 TTC8 HNRNPC RPS24 CYP4X1 GPX3 ATP5PF RWDD3
AIFM2 BEX3 RPS9 RAB5IF CLN3 PBXIP1 TMEM35B HSP90B1 ATP5MC3 PPIE BAG6 PDCL3 PARK7 PCDHB5 HLA-C TMBIM6 HDDC2 CTSZ NDUFA2 SIL1 DHRS3 IFI16 ATP6V1E1 POLDIP2 RSL24D1
UQCR10 MORN2 PLPP2 HEXB ACAA1 WBP1 HERC6 UGP2 SYF2 FDPS HSD17B4 GTF3C6 TMEM59 EEIG1 SDHB LEPROT OBSL1 MRPL41 CTSL NDUFA7 PGAP1 OGFOD2 PSD4 ATP5PD CPA6
UBAP2L PSMA4 IDH3B TRIB3 NUDT14 CTSD LGALS3BP F11R NPEPL1 NDUFB1 PEMT NDRG4 UPK3B OAT RBCK1 SRP14 CYP1B1 NT5C2 PLD2 PINK1 FGFR1 RNF5 GORASP1 MTX1 MFSD12
SCRN2 SCAMP3 TPCN1 ERP29 SCGB1D1 HINT2 VPS41 ALDH2 SDHA P4HA2 BACC1 TDP2 SRP54 HACL2 COX8A PSMB6 MAPRE2 IRF5 PSMD7 CUTA MIEN1 COX5B SHISA4 GNG5 SYCP2
LY6E PSMC4 C14orf119 PSMD14 MPC2 HDHD3 VAT1 SNRPG ABHD12 BNIP3L CPNE1 HIGD2A COX17 OSTM1 PSEN1 NTN4 SGK3 CORO6 CASP3 PRNP FITM2 RILPL2 HSBP1L1 ZFAND6 TRIM22
SEPHS2 ACADVL CNPY2 HAX1 FAH TNFSF9 CUEDC2 TBCE SHMT1 OPTC COX7C KCNN4 CPNE7 CERS1 ABCA1 TSPAN6 TUBA1A DHRS9

Down-regulated or lower (474):
NUTM2F, CYP2A7, KBTBD13, NFKBIA, CCDC141, WWC1, UBN2, RASAL2, BICDL2, ZNF560, IL1A, CD93, CXCL9, SFMBT2, PCDH8, IFNA5, REL, STAMBPL1, DLGAP1, PHIP, PDZD2, ANKRD33B, FGF20, SERPINA10, COL8A1,
TMOD4, TRIO, WFIKKN2, CNOT4, EFEMP2, CD163, LY6G6C, SERPINA9, ST6GALNAC1, PSD2, ZC3H12A, PTGER4, LGR5, MPIG6B, PLEKHG2, KCNJ3, CXCL11, KLF10, INSM2, DMBT1, NBPF10, PIK3R5, FOSL1, BOD1L1, SLC6A19,
RIPK4, MAGEA11, XRN1, JPH4, NEDD9, CSH2, CXCL1, SOX9, LHX3, LRRN1, ISM1, NMNAT2, CSGALNACT1, SLC22A9, IL4I1, SNX31, GARIN2, GPAT2, PLK3, LHX5, EPHA2, KLF3, ATP2B4, FCGR1A, CEP135,
KLHL41, EGLN1, GDNF, IL6, PPP3CA, FAM90A9, PTP4A1, MSR1, TTC29, AMOTL2, UBA2, COL1A2, SMOX, KLF15, FRMD1, NPAS4, ARHGEF28, CD274, RC3H1, SLC9C1, GPRIN3, CDO1, NUAK2, SRARP, DNAJA4,
MED13L, SHANK1, OR5B12, KCNJ18, SLC2A10, SUPT20HL2, PRDM1, ITGA9, HORMAD1, ZNF121, NFAT5, SERPINA1, CHD7, NTNG2, HEPACAM, H2BC4, CYP21A2, LTA, ASPN, MCL1, RASL12, OOSP4A, SIGLEC1, TGM2, DNAH8,
JADE1, PDE4D, CPXM2, SLC22A1, TNF, PRICKLE2, PAPPA, ACTL6B, IRGC, FSTL4, MRC1, AEN, P2RX2, VXN, BCL11B, BTLA, HAL, MYCBP2, HTN3, TFAP2C, SMIM13, PUS10, TMEM210, H2AC4, IL31,
ENAM, RAB3C, ERRFI1, CILP2, IRAK2, TRIM40, ZFP36, CXCL10, ARID5B, LCNL1, SPMAP2, SUCNR1, H1-4, KDF1, UTS2, ZBTB38, FAM163B, TVP23A, GUCY2C, BDNF, RFPL3, IL21, ZIK1, KLHL33, HAS2,
CLDN6, EAF1, IRGM, DDR2, ZBTB25, ENC1, AHCTF1, RNASE13, DNAI2, SLC17A2, DCLK1, CEMIP, LINGO3, HECTD1, CHRNA4, ZNF655, CASQ1, DCD, SLC1A3, FGD6, BNIP5, DUSP12, ARHGEF15, RGS2, MTTP,
NBPF19, RBBP8NL, PCDHA9, KMT2E, FAM90A12, SLC12A1, FGR, LRRIQ4, CCNT1, CSF3, CCN2, SSX7, CAMK1G, PROX1, DNAH17, GPR142, HLA-DQA1, ZSCAN10, RNASEH2A, GPR22, SLC38A3, C1QTNF7, MYH16, NCF1, CD300C,
AHR, SPEM3, SIX4, GADD45G, CALN1, GARIN4, ITGA10, MDN1, ZSCAN4, LRCOL1, MUCL3, IL10, MRGPRE, LRCH2, NHS, HIVEP1, PI15, ARHGAP40, BSN, KIAA1614, TANC2, C1orf167, PPL, ZBTB18, SIM1,
ALOX15B, KLRC4-KLRK1, FOLR3, SYNE1, MED13, ICAM4, IQSEC3, ARID1A, SLC26A3, ZMAT3, PRRG3, KRTAP5-11, SERPINA12, GOLGA6A, SLC15A3, TOB1, SMOC1, TSGA10IP, ETS2, RANBP2, FRY, TAC3, GMCL2, PLEKHA4, TNN,
ATP10B, ZP2, ZIM3, CLASP1, TNS4, SLITRK4, ACTN2, GARIN5B, GPR85, PLEKHG3, DNMT3L, ANKRD1, DUSP8, ZBTB37, ZC3H12D, ASGR2, EGR3, PDGFB, DOCK4, PRPF38B, MUC17, CXCL13, INHBA, NLRP13, CD83,
PPP1R18, SELE, DRC11L, ZMIZ2, CFLAR, ANO9, ANGPT4, CUX2, CABP5, ICAM1, SOX2, MUC6, DUSP6, SCT, DOK6, NUTM1, ITIH3, EREG, ARRDC3, LCN10, KIAA0825, CLEC10A, TBR1, FOXN2, OVOL1,
COL5A3, ICOSLG, LRCH1, NOD2, TAF1L, SGK1, AGO2, CEACAM20, TNFAIP3, ALPK3, HDAC9, LCN6, ARHGAP23, KRTAP5-2, NOCT, EPPK1, ZBTB20, TTC24, NCR3, MAP2K3, CEP295NL, MICU3, WEE2, SLC17A9, CACNA1F,
PPFIA1, KCNJ9, SERTAD2, CD163L1, EPX, CDPF1, CTRC, NPTX1, C2CD4B, PASD1, TRIM63, MRLN, STARD13, AKAP12, WNT10A, PDE8A, TMEM95, FGF23, KLRC4, AIF1, PPRC1, GRHL2, SMURF1, RAB3GAP2, IL11,
MYOCOS, JAG1, ACHE, DAPP1, PAPPA2, SAMD7, TM4SF1, PER2, DCTN4, SOCS3, NPFFR2, EGR4, ACAN, CALCR, KDM6B, H2AC7, RFPL4A, GRM8, PROKR1, CDH11, PDGFA, BLACAT1, ARID3B, NR1D2, FST,
SMAD2, SERPINA2, MIDEAS, GSTT4, ATG9B, IL40, TBC1D26, HOMER1, RTBDN, ABL2, CXCL3, ZNF541, SELENOP, PDZD8, ZNF462, GOLGA6B, H1-7, MYH7, SOCS6, TNFRSF4, KRTAP5-7, OOSP1, ASB15, OR1L8, BCOR,
PATL2, FPR2, TTLL8, GSG1L, PHACTR2, COL2A1, PDE10A, EVA1C, SLC9C2, RAB41, PPP1R1B, CXCL8, ITPRID2, CAPN11, FCAMR, OR1D2, TEKT1, OOSP3, CXCL5, CTXND1, PPP1R3C, GIMAP8, IL16, IL20, DHH,
ACSM4, PNMA6E, CD300LG, PTGER3, SOST, MYOZ2, SLC6A3, CD200R1, PKLR, SYT14, MYLK2, TET3, ZNF398, CLDN11, ZC3H12C, GOLGA8G, ADAMTSL4, ZG16, ADAM20, SNAP25, TRAF1, IBTK, MMP28, EGR2

Study: GSE168797
